Gene list: Pyridoxine (hydrochloride)_NCI-H1573
Species: Homo sapiens
Database: Harmonizome dataset Tahoe Therapeutics Tahoe 100M Perturbation Atlas
Description: Pyridoxine (hydrochloride) perturbation in NCI-H1573 cell line (Tahoe Therapeutics)
Set type: drug perturbation
Association: gene-drug perturbation associations by differential expression of gene following drug perturbation
Measurement: gene expression by RNA-seq

Increased expression (100):
- GAPDH (glyceraldehyde-3-phosphate dehydrogenase)
- PDE4D (phosphodiesterase 4D)
- CEMIP (cell migration inducing hyaluronidase 1)
- STC1 (stanniocalcin 1)
- STAT1 (signal transducer and activator of transcription 1)
- TXNRD1 (thioredoxin reductase 1)
- GRAMD1B (GRAM domain containing 1B)
- IGFBP3 (insulin like growth factor binding protein 3)
- ELL2 (elongation factor for RNA polymerase II 2)
- ENO1 (enolase 1)
- CXCL8 (C-X-C motif chemokine ligand 8)
- SLTM (SAFB like transcription modulator)
- SEMA3C (semaphorin 3C)
- PITPNC1 (phosphatidylinositol transfer protein cytoplasmic 1)
- PM20D1 (peptidase M20 domain containing 1)
- SP100 (SP100 nuclear body protein)
- SRRM2 (serine/arginine repetitive matrix 2)
- UBC (ubiquitin C)
- CPE (carboxypeptidase E)
- CES1 (carboxylesterase 1)
- MKI67 (marker of proliferation Ki-67)
- BCAR3 (BCAR3 adaptor protein, NSP family member)
- EIF2AK2 (eukaryotic translation initiation factor 2 alpha kinase 2)
- LAMA4 (laminin subunit alpha 4)
- ARIH1 (ariadne RBR E3 ubiquitin protein ligase 1)
- BPTF (bromodomain PHD finger transcription factor)
- CSNK1A1 (casein kinase 1 alpha 1)
- AHNAK (AHNAK nucleoprotein)
- BZW1 (basic leucine zipper and W2 domains 1)
- NR4A3 (nuclear receptor subfamily 4 group A member 3)
- PARP14 (poly(ADP-ribose) polymerase family member 14)
- ATP1B3 (ATPase Na+/K+ transporting subunit beta 3)
- ARRDC3 (arrestin domain containing 3)
- RNF213 (ring finger protein 213)
- TRIP12 (thyroid hormone receptor interactor 12)
- DOCK5 (dedicator of cytokinesis 5)
- WWTR1 (WW domain containing transcription regulator 1)
- HSPA8 (heat shock protein family A (Hsp70) member 8)
- ERRFI1 (ERBB receptor feedback inhibitor 1)
- MCTP1 (multiple C2 and transmembrane domain containing 1)
- MX1 (MX dynamin like GTPase 1)
- GPHN (gephyrin)
- TPT1 (tumor protein, translationally-controlled 1)
- EXOC6B (exocyst complex component 6B)
- ADAR (adenosine deaminase RNA specific)
- LRP1B (LDL receptor related protein 1B)
- FNDC3A (fibronectin type III domain containing 3A)
- NFKB1 (nuclear factor kappa B subunit 1)
- DSPP (dentin sialophosphoprotein)
- NCOA7 (nuclear receptor coactivator 7)
- EIF1 (eukaryotic translation initiation factor 1)
- AREG (amphiregulin)
- CCSER1 (coiled-coil serine rich protein 1)
- SPTBN1 (spectrin beta, non-erythrocytic 1)
- RPS25 (ribosomal protein S25)
- LDHA (lactate dehydrogenase A)
- ZC3HAV1 (zinc finger CCCH-type containing, antiviral 1)
- LPP (LIM domain containing preferred translocation partner in lipoma)
- RPS3 (ribosomal protein S3)
- TBC1D5 (TBC1 domain family member 5)
- AGPAT4 (1-acylglycerol-3-phosphate O-acyltransferase 4)
- MCL1 (MCL1 apoptosis regulator, BCL2 family member)
- HLA-B (major histocompatibility complex, class I, B)
- CDCP1 (CUB domain containing protein 1)
- NR3C1 (nuclear receptor subfamily 3 group C member 1)
- MBNL1 (muscleblind like splicing regulator 1)
- SAMD12 (sterile alpha motif domain containing 12)
- FHL2 (four and a half LIM domains 2)
- NCOA3 (nuclear receptor coactivator 3)
- LGALS12 (galectin 12)
- CEP350 (centrosomal protein 350)
- KIAA1217 (KIAA1217)
- FOS (Fos proto-oncogene, AP-1 transcription factor subunit)
- HSP90AA1 (heat shock protein 90 alpha family class A member 1)
- MAP7 (microtubule associated protein 7)
- MAML3 (mastermind like transcriptional coactivator 3)
- FTH1 (ferritin heavy chain 1)
- AFF1 (ALF transcription elongation factor 1)
- SCLT1 (sodium channel and clathrin linker 1)
- CDC42BPA (CDC42 binding protein kinase alpha)
- FAT1 (FAT atypical cadherin 1)
- FAM107B (family with sequence similarity 107 member B)
- RAD51B (RAD51 paralog B)
- MYO9A (myosin IXA)
- EEF2 (eukaryotic translation elongation factor 2)
- RPS8 (ribosomal protein S8)
- PIK3R3 (phosphoinositide-3-kinase regulatory subunit 3)
- PYGL (glycogen phosphorylase L)
- RPS27A (ribosomal protein S27a)
- ATG12 (autophagy related 12)
- CPNE4 (copine 4)
- REL (REL proto-oncogene, NF-kB subunit)
- MIPOL1 (mirror-image polydactyly 1)
- TNFAIP8 (TNF alpha induced protein 8)
- RBBP6 (RB binding protein 6, ubiquitin ligase)
- ANK3 (ankyrin 3)
- PACS1 (phosphofurin acidic cluster sorting protein 1)
- ITGA2 (integrin subunit alpha 2)
- MYL12A (myosin light chain 12A)
- ITSN2 (intersectin 2)

Decreased expression (100):
FNDC3B, TMSB10, ASPH, CD55, GRB10, AGAP1, EGFR, KCNMA1, DDX17, HERC4, SCEL, NDRG1, CAMTA1, LAMC2, FNIP1, TMEM165, RUNX1, HDLBP, BIRC6, PTPRM, PDLIM5, POTEF, RAPGEF2, GBE1, SEC31A,
KRT7, RAB1A, FHIP1A, MACF1, RASA2, AKAP13, TSC22D2, SEPTIN2, PTPN12, SPIRE1, ATP2A2, DNAJC3, TXNDC11, NABP1, SLC20A2, GSK3B, NBAS, SLC7A11, HSP90B1, NPAS2, DIP2B, LAMB3, USP34, SDC1, HNRNPD,
CEACAM6, AFDN, FRYL, WSB1, HYOU1, RCOR1, OGT, RNF145, PRKCA, CD163L1, KANSL1, CAPZB, AP1S3, SRP54, CNOT1, TJP1, STRN3, PDIA5, CLTC, MARK3, PPFIA1, GPC6, PICALM, ADAM17, RIN2,
SUCO, SCD, ZFAND6, HECTD1, SEPTIN10, ANKRD12, KDM4C, SMAD4, DHFR, TPD52, ESYT2, SAMD4A, TBC1D22A, UBAC2, MED13L, P4HB, DSCAM, CTBP2, SEL1L, MRPS6, MON2, KMT2E, UVSSA, PNPLA8, LAMA5
